OXGR1 knockdown 96h A375
Homo sapiens, Enrichr library L1000 Kinase and GPCR Perturbations

Set type: genes differentially expressed after knockdown, knockout, mutation or overexpression of the named gene
Resource: https://clue.io/

Up-regulated or higher (300):
ABCB4, ABCC1, ABL2, ACAP2, ACTL7A, ADAM30, ADARB2, AFDN, ALAS1, AMACR, ANKZF1, APEX1, ARHGEF15, ARL4A, ARNT2, ARPP21, ASB1, ATP8B4, B3GALT5, BRD9, C17orf75, C1QB, C5AR2, C8G, C9ORF38,
CCDC144A, CCDC22, CCR4, CCT8L2, CD163, CDH8, CDK5R1, CEACAM4, CEACAM8, CELSR1, CEP250, CES3, CFAP46, CFAP69, CHD4, CHMP4A, CMTR1, CNTNAP3B, COL19A1, COL4A3, COLGALT2, CREB3L1, CRIP1, CSNK1E, CTAGE1,
CTIF, CYB5R1, CYP1A2, DBF4B, DCAF1, DCAF13, DHX15, DHX29, DIAPH2-AS1, DLGAP1, DLGAP4, DMPK, DNAI1, DOCK3, DTX3, DUS2, DUSP4, EFCAB14, ENOSF1, EPHB3, ERBB4, ETV2, FAM120C, FAM13B, FAM174C,
FAM50B, FAM86B1, FARS2, FASTKD4, FBXL8, FLJ20712, FOXD3, FOXN2, FUBP1, FZD5, G6PC2, GABRR2, GAS8-AS1, GATA4, GFER, GLRA1, GNAI1, GNAT2, GNRH1, GOLGB1, GPR135, GPR161, GPR21, GPR68, GRIA3,
GRIN1, GRIN2A, H1-5, H2AC15, H2BC12, H3-4, H3C11, H3C6, H4C7, HABP4, HCG26, HEATR1, HERC4, HES2, HEYL, HMBOX1, HOXA11, HOXD9, HPX, HTR7P1, IBA57, IGF2R, IL15, IL18RAP, INE1,
INHBC, IQCK, IRF4, ISYNA1, ITGA2, KANK3, KCNJ13, KCNJ14, KCNJ4, KIAA0087, KIAA0408, KLRA1P, KNL1, KRT12, L3MBTL1, LANCL2, LARP7, LCOR, LIAS, LINC00652, LINC01963, LIPA, LOC100294145, LOC100506571, LOC441204,
LOC646934, LRIG2, LZTR1, MAGI2, MANEA, MAP2K5, MGAT5, MIP, MMP27, MORC2, MOSPD1, MRPL46, MSH4, MSI1, MTTP, MUSK, MYCN, MYF5, MYH3, MYH6, MYL12B, MYL4, MYL5, MYO1F, MZF1,
NAGPA, NDUFAF7, NECTIN3, NFATC4, NIN, NOL10, NOP14, NOX3, NR5A1, NSUN7, OGT, OR2C1, OR7C1, OR7E24, OXCT2, P2RY13, PABPC4, PACS2, PAOX, PAX2, PCDH11X, PDCD1LG2, PDE1B, PDE4A, PELP1,
PGK2, PHKA2, PIERCE1, PKD2L2, PMFBP1, POLH, POLRMT, PPP1R37, PQBP1, PROP1, PRR7, PRRG3, PSG11, PTCD2, PTCH2, PTGDR2, PTGS2, PVT1, RAB21, RAB40A, RAD1, RAP1GAP, RBM34, RBM41, RBPJL,
RETREG1, RGS12, RGS6, RGSL1, RING1, RPL10L, RPL32, RPL35A, RPL3L, RPL6, RPS17, RPS6KA2, RUSF1, RXFP3, SAP30L-AS1, SARDH, SCARB1, SCGB1D1, SEL1L, SLC12A9, SLC18A3, SLC22A14, SLC25A30, SLC5A12, SLC6A13,
SLC8A1, SLC9A7, SLCO2A1, SMO, SNX29P2, SPATA2, SSX5, SZT2, TAS2R14, TBKBP1, TBL1Y, TCF20, TCTN1, TIPRL, TM9SF2, TMEM94, TNXB, TRAF5, TRHR, TRIM48, TRPM8, TSKS, TTC39A, TTYH1, UMPS,
URB1, USP12, USP34, VPS35L, WDTC1, WIF1, WSCD2, WWOX, XIAP, XRCC1, YIF1A, YIPF3, YWHAH-AS1, ZFP36, ZFR2, ZNF287, ZNF343, ZNF460, ZNF484, ZNF669, ZNF768, ZNF771, ZNF814, ZNRD2, ZSWIM8

Down-regulated or lower (300):
GREB1L HUS1 SEM1 ABO MTA2 PFDN1 NUP85 MTMR8 KCNA2 ZNF384 CKAP4 MAZ FPR2 SERPINB9 IKZF4 RPS6KA1 CD5 ST3GAL2 AANAT ZBTB48 MAP3K11 SKP1 RAMP3 MLYCD RAB35
UTY CA10 DSN1 TRIM25 SRR NUDT15 LPP ATP2B4 FNTA ORC2 RPS29 OR1D2 IFNAR2 PIK3C2G GRK2 KIR3DX1 AHCYL1 BIRC5 ACTR6 RGS17 STARD8 LMF1 TMEM50A ATAD2B GEMIN7
ATG13 CTRC POU6F1 PHTF2 CRCT1 LILRB1 SLC6A6 RPS15A OBSCN HEATR3 LRP10 ARHGAP17 TARBP1 TMCO1 RPL30 RPL34 SNRNP40 POLR2K AGO3 CA14 LZTS3 DNAJC8 ANP32CP ZSCAN32 IKZF3
DHRS12 PCYT2 MADD BLVRA WRNIP1 ANKRD40 PDC KIR2DS1 FAM131B RFC2 ELL2 THRA CDC42EP2 EIF2B2 ILK NRF1 USP10 ZNF783 ASRGL1 SMAD9 CLUL1 NTN3 UBE3B MTPAP CNIH1
ALDH9A1 NDUFB6 FZR1 PAPPA ARRB1 ASMT NFATC1 TLR8 GRIK1 TNFRSF21 BNIP1 IVD TSC22D2 PAAF1 H4C13 LIMK1 CADM3 AKAP7 GNAS ALKBH1 NOP14-AS1 RNF41 TBK1 DSTNP2 FGD6
PAK1 PPFIA2 SFRP1 CREG1 HNF1B PPP2R5B CABP5 PPIA ID2B ADAM8 CPNE3 RPL9 NKX2-8 SMAD4 NKX6-1 UPK2 RPL39 SGK2 ARHGEF40 CDC45 PLEKHA8P1 FBXO7 GTF2A1 REPS1 SZRD1
ARHGDIB RNF208 MCM5 FOXL1 PTPRJ DKK2 ERC1 MCRS1 STMN3 CDC25A ABCG4 SRSF2 TWF1 PDCD6IP FOXRED2 ZAP70 LAG3 ATAD2 APC KCTD2 RAD51AP1 CTTN CENPA NUDT13 RPS6
MINAR1 OR1A1 DEDD PLCB3 UBE2L3 HSPA14 TK1 TSC22D4 CNPY2 ITGA7 ZDHHC14 DSCC1 ADRB3 BAP1 LIN7C SLC25A42 STK11 KCTD20 CFAP70 GAPVD1 NUP188 PRDM12 CIDEC MXD3 PML
H2BC13 POU3F1 DNM1 MACROH2A2 CRTAM POU4F2 ZMYM6 CSNK1G3 DMAC2L NUP98 ICMT RPLP2 CHD1 PSPH ATP5MG RNF139 TBC1D5 FAM76A ATP9B ARF3 ANKS1B GLG1 ANGEL2 TADA2A VAPB
NSL1 USP16 ZNF467 ZNF410 COX6B1 IL2RA TIMM8B SORBS1 JPH2 PHACTR4 CFL1 LMX1B ALG5 ANGPT1 FUZ APBA1 GLI1 NECAB2 SEPHS1 SIAH1 TFDP1 CORO2A PTCD1 CHD3 PLSCR1
POLR3F CTSZ ATG4A RPL22 KHDRBS1 APOL6 ASF1B MAS1 CHAF1B RIF1 RHO ARR3 RPS18 FRS3 TREH GLB1L SEMA4A APOBEC3F EXOG PLCB1 NQO1 KRT37 SLC35A3 GFRA3 SLCO5A1
GMFG SLC15A1 DIS3 RPS10 DLX6 RND1 PRPF38B PHLPP2 PIK3C3 DCLRE1B GAN KMT5A MGAT2 FANCC ATP1B4 FKBP11 FANCA GRWD1 COG4 SAP18 GABARAPL2 TNFRSF12A SNTB2 MEIS3P1 HFE
